CPC003 HCC515 24H-way 170523-10.0
Homo sapiens, Enrichr library LINCS L1000 Chem Pert

Set type: genes differentially expressed after treatment with a drug or compound
Resource: https://clue.io/

Up-regulated or higher (120):
- AASS (aminoadipate-semialdehyde synthase)
- ABCA4 (ATP binding cassette subfamily A member 4)
- ABCC8 (ATP binding cassette subfamily C member 8)
- ACVR1 (activin A receptor type 1)
- ADCY2 (adenylate cyclase 2)
- AKR1C2 (aldo-keto reductase family 1 member C2)
- AKT1 (AKT serine/threonine kinase 1)
- ALDH3A2 (aldehyde dehydrogenase 3 family member A2)
- AMDHD2 (amidohydrolase domain containing 2)
- AOC3 (amine oxidase copper containing 3)
- AOX1 (aldehyde oxidase 1)
- AP3D1 (adaptor related protein complex 3 subunit delta 1)
- APC2 (APC regulator of Wnt signaling pathway 2)
- APMAP (adipocyte plasma membrane associated protein)
- ASCL1 (achaete-scute family bHLH transcription factor 1)
- ASGR2 (asialoglycoprotein receptor 2)
- ASRGL1 (asparaginase and isoaspartyl peptidase 1)
- ATP2B1 (ATPase plasma membrane Ca2+ transporting 1)
- BIRC2 (baculoviral IAP repeat containing 2)
- BRCA2 (BRCA2 DNA repair associated)
- BTBD7 (BTB domain containing 7)
- BTF3P11 (basic transcription factor 3 pseudogene 11)
- C2CD5 (C2 calcium dependent domain containing 5)
- CCND2 (cyclin D2)
- CD40 (CD40 molecule)
- CDC14B (cell division cycle 14B)
- CDH3 (cadherin 3)
- CDHR1 (cadherin related family member 1)
- CDKN2D (cyclin dependent kinase inhibitor 2D)
- CEP76 (centrosomal protein 76)
- COCH (cochlin)
- COLGALT2 (collagen beta(1-O)galactosyltransferase 2)
- COPS7B (COP9 signalosome subunit 7B)
- COPS8 (COP9 signalosome subunit 8)
- CPD (carboxypeptidase D)
- DDX31 (DEAD-box helicase 31)
- EIF3M (eukaryotic translation initiation factor 3 subunit M)
- EMG1 (EMG1 N1-specific pseudouridine methyltransferase)
- ENPP1 (ectonucleotide pyrophosphatase/phosphodiesterase 1)
- EPS8 (EGFR pathway substrate 8, signaling adaptor)
- ERAL1 (Era like 12S mitochondrial rRNA chaperone 1)
- ERLIN1 (ER lipid raft associated 1)
- FAM234B (family with sequence similarity 234 member B)
- FBXO9 (F-box protein 9)
- FERMT2 (FERM domain containing kindlin 2)
- FLNA (filamin A)
- FZD9 (frizzled class receptor 9)
- GABPB1 (GA binding protein transcription factor subunit beta 1)
- GADD45B (growth arrest and DNA damage inducible beta)
- GGCX (gamma-glutamyl carboxylase)
- GHR (growth hormone receptor)
- GNAT1 (G protein subunit alpha transducin 1)
- GPC4 (glypican 4)
- GRN (granulin precursor)
- GTF2H3 (general transcription factor IIH subunit 3)
- HDC (histidine decarboxylase)
- HLA-DRA (major histocompatibility complex, class II, DR alpha)
- HMBS (hydroxymethylbilane synthase)
- HTR3A (5-hydroxytryptamine receptor 3A)
- HTR5A (5-hydroxytryptamine receptor 5A)
- HUNK (hormonally up-regulated Neu-associated kinase)
- HUS1 (HUS1 checkpoint clamp component)
- IFT122 (intraflagellar transport 122)
- IGFBP1 (insulin like growth factor binding protein 1)
- IGHM (immunoglobulin heavy constant mu)
- IMPG1 (interphotoreceptor matrix proteoglycan 1)
- INF2 (inverted formin 2)
- ING1 (inhibitor of growth family member 1)
- IREB2 (iron responsive element binding protein 2)
- ITGA4 (integrin subunit alpha 4)
- ITGB3 (integrin subunit beta 3)
- ITPR1 (inositol 1,4,5-trisphosphate receptor type 1)
- KCNA3 (potassium voltage-gated channel subfamily A member 3)
- LMO4 (LIM domain only 4)
- LMX1B (LIM homeobox transcription factor 1 beta)
- LOC100499177
- LOC644450
- LSM14A (LSM14A mRNA processing body assembly factor)
- MARS1 (methionyl-tRNA synthetase 1)
- MTMR7 (myotubularin related protein 7)
- NKAPD1 (NKAP domain containing 1)
- NOSIP (nitric oxide synthase interacting protein)
- NPBWR2 (neuropeptides B and W receptor 2)
- NPM1 (nucleophosmin 1)
- NR2F6 (nuclear receptor subfamily 2 group F member 6)
- NR3C1 (nuclear receptor subfamily 3 group C member 1)
- PAX4 (paired box 4)
- PDGFRA (platelet derived growth factor receptor alpha)
- PLCE1 (phospholipase C epsilon 1)
- PLS1 (plastin 1)
- PMP22 (peripheral myelin protein 22)
- PMPCA (peptidase, mitochondrial processing subunit alpha)
- PNLIPRP2 (pancreatic lipase related protein 2 (gene/pseudogene))
- PNP (purine nucleoside phosphorylase)
- POGLUT2 (protein O-glucosyltransferase 2)
- POLD4 (DNA polymerase delta 4, accessory subunit)
- POU3F2 (POU class 3 homeobox 2)
- PPP1R17 (protein phosphatase 1 regulatory subunit 17)
- PTK2B (protein tyrosine kinase 2 beta)
- PTPRC (protein tyrosine phosphatase receptor type C)
- PTPRF (protein tyrosine phosphatase receptor type F)
- RAD50 (RAD50 double strand break repair protein)
- RAP1GAP (RAP1 GTPase activating protein)
- RARB (retinoic acid receptor beta)
- RBMS1 (RNA binding motif single stranded interacting protein 1)
- RTN3 (reticulon 3)
- SLC27A3 (solute carrier family 27 member 3)
- ST3GAL6 (ST3 beta-galactoside alpha-2,3-sialyltransferase 6)
- STIMATE (STIM activating enhancer)
- TAF1A (TATA-box binding protein associated factor, RNA polymerase I subunit A)
- TAOK1 (TAO kinase 1)
- TCTN1 (tectonic family member 1)
- TMEM230 (transmembrane protein 230)
- TRIM13 (tripartite motif containing 13)
- WASHC3 (WASH complex subunit 3)
- WDR7 (WD repeat domain 7)
- WSB1 (WD repeat and SOCS box containing 1)
- ZKSCAN4 (zinc finger with KRAB and SCAN domains 4)
- ZNF821 (zinc finger protein 821)
- ZNF83 (zinc finger protein 83)

Down-regulated or lower (51):
ADAMTS7, AHCYL2, ALDH6A1, ANAPC5, ANKRD36BP2, AP1M2, APOOL, ARHGAP15, ARIH2, ATP6V1D, CACNA1I, CALU, CCDC33, CCL5, CCNF, CD58, CLOCK, CPNE6, CYLD, CYP1A1, DPAGT1, DPT, DSCC1, DUSP7, EED,
EHMT1, EID1, EIF4EBP1, ELF5, EPRS1, FXR1, GAS2, GATA3, GMIP, GNPDA1, GTF2E2, HCN2, HSPA1A, IKBKE, ING4, KDELR2, LYRM1, NOLC1, OXCT1, PCMT1, PTPRC, RETREG2, SATB1, SLC39A4, TGFBR2,
TP53BP1
